Gene list: RGCC
Species: Homo sapiens
Database: Harmonizome dataset LINCS L1000 CMAP CRISPR Knockout Consensus Signatures
Description: regulator of cell cycle. This gene is thought to regulate cell cycle progression. It is induced by p53 in response to DNA damage, or by sublytic levels of complement system proteins that result in activation of the cell cycle. The encoded protein localizes to the cytoplasm during interphase and to centrosomes during mitosis. The protein forms a complex with polo-like kinase 1. The protein also translocates to the nucleus in response to treatment with complement system proteins, and can associate with and increase the kinase activity of cell division cycle 2 protein. In different assays and cell types, overexpression of this protein has been shown to activate or suppress cell cycle progression. [provided by RefSeq, Jul 2008] (NCBI Entrez Gene Database, 28984)
Link: https://ncbi.nlm.nih.gov/gene/28984
Set type: gene perturbation
Association: gene-gene associations by differential expression of gene A following perturbation of gene B
Measurement: gene expression by L1000 assay

Increased expression (250):
KDM5D, RPS4Y1, EIF1AY, TMSB15A, CD99, PLN, FIS1, ADH1B, GNAS, TGFBR2, FABP4, LAMA4, COL15A1, DES, MGP, ISG15, ARHGAP29, LAMP3, AGR2, ALDH1A3, BTBD3, TBC1D9, KIF20A, CD93, BST2,
CASP10, MAOA, ALDH3A2, CFB, SORBS1, EEF1A2, CHRDL1, OPHN1, SERPING1, CYP4B1, MTUS1, NID1, TIMP3, MECOM, BCHE, MX1, C3, SERPINF1, RPS6KA2, SCD5, FBLN1, SPRY1, PBX1, SPARCL1, ALDH1A1,
COQ8A, IFI44L, ITGA6, REEP1, S100A8, IFIT1, MYH11, WDR7, ATP1A2, ADGRF5, NRN1, FXYD3, MFAP4, DDX3Y, RTN1, DCLK1, OLFM4, PLA2G2A, FILIP1L, MYO5C, OLFM1, PCMTD2, ARNT2, PMP22, A2M,
SYBU, IFI16, EFNA1, CLEC2B, FHL1, MEIS2, COLEC12, SLIT2, LUM, ERBB3, HMGCS1, IFI44, NELL2, CALD1, IL13RA2, PRPF8, AKR7A2, SETBP1, SOX11, OSMR, SCARB2, NEFH, NBEA, MOXD1, PCP4,
SEMA3C, TNNC1, IRS1, OAS3, SYNM, CST3, AOC3, SVIL, OAS2, ATP2A2, MX2, LIMCH1, PLTP, CAV1, LTF, FZD6, RERE, PGC, CADPS2, LPAR6, DYNLL1, RETREG1, EMP2, TENT5A, ST18,
MEOX2, CCL2, TGM2, FLRT3, ANOS1, OAS1, DCHS1, CFI, ARHGEF3, PRAME, USP18, GUSBP3, GUSB, PRRX1, DCN, CDH5, S100A4, CD163, PLCB1, LMAN1, TIMP1, WFDC2, TCIM, HSPG2, C1R,
ELP1, HERC6, CDS1, L1CAM, USP9Y, RARRES1, RELN, PTCH1, PDZD2, HSPB8, RNF144A, CALCA, LAMA2, ADAMTSL3, CACNA2D2, VWF, ASPN, RGS5, EHBP1, IFITM3, FBXO21, F2R, ARG2, ACADVL, KANK2,
ITPRID2, PRDX2, ABCA8, SPG11, PDGFRL, MS4A6A, SFRP1, SYNGR3, MANSC1, PCSK1, IRS2, DNMT3A, PTPRM, RARRES2, YBX3, CTSH, GLUL, STON1, CXCL11, PLCB4, PAPSS1, NELL1, APOD, IFITM1, RPS6KA5,
ZFPM2, MPZL2, CD302, PYGL, AQP3, NPEPL1, CHD9, STMN2, CAVIN2, CCL14, FYCO1, DPT, CYP2B6, NLGN4X, TENM1, GABRE, TSPAN7, SAMD4A, EHF, CD46, ADAM23, POLR2L, TNNC2, ADAR, KCNN2,
NR2F2, CXCL10, C1orf56, ADIPOQ, EXPH5, SERPINA3, CLIC5, MYL2, GBP1, XAF1, PUM1, ZBED1, RIGI, SEPTIN10, SP110, LGR5, CXADR, WWTR1, RUSC1, RAPSN, DPM3, NETO2, ANKRD10, IFIH1, ID1

Decreased expression (249):
CA2, MAMLD1, VCAM1, AOC1, BAMBI, ATP6V1D, RCAN1, PPBP, INHBA, GLIPR1, SMC1A, HMGCS2, E2F2, COG7, SERPINA1, AMIGO2, JMJD6, HTRA1, ADM, CLTB, ALCAM, BCL2A1, HBD, SLC38A1, HS2ST1,
SIRT3, LGALS3, BPGM, GLDC, ARG1, KRT14, TUBB2A, PUF60, RBM34, KRT7, GPR137B, CAPG, SLC2A1, TIMM22, BBOX1, SCRG1, ALAS2, NPIPB3, F3, HACD2, CXCL12, OXTR, FTH1, XIC, DACT1,
ALDH8A1, DLK1, GLUD1, TCL1A, AREG, MAP7, COL11A1, GLS, CD59, PCOLCE2, FXYD2, TSLIG3A, NPR3, GALNT1, CTSD, SLC4A1, PPIF, PF4, EIF2S3, SLC17A3, EIF5A, STC2, MICAL2, CALB1, VCAN,
TSPAN5, SERPINE2, KCNJ16, GAPDH, THBS1, LAMC2, FOXG1, VEGFC, SDC4, EIF4E2, SPINT2, SCGB2A2, ATP8B4, HSD11B2, TRIM29, C1GALT1, SIK1, GALNT10, CLIC3, CGA, CLEC2D, STXBP2, GJA1, MXRA7, PCNA,
FOLR1, UPP1, SATB2, EFHD1, BOP1, PPP1R16B, HAL, ZDHHC6, MGAM, LSP1, ACAN, PITX3, GPR183, RRAGD, KRT23, EREG, TARP, FGFR3, FCN1, DNAJB1, SULT1C2, MFAP3L, UCHL3, H2AC6, CLDN8,
KRT8, TCEA1, SLIRP, SMCO4, DOCK10, AK4, THY1, SPATS2L, SLC39A4, ZNF586, MCM4, IL33R, LOXL2, BMAL1, XPO7, VNN1, TREM1, COMMD9, CRYAB, SLC2A3, GRAMD2B, MICB, SUPV3L1, SERHL2, ANPEP,
PAK1, STK17A, ADGRE1, SLC22A2, PRSS8, PPP3CC, IKZF1, COMP, CYRIB, KLF10, ABCC4, BHMT, KRT5, CHMP6, DCTN5, DSE, CDH2, UCHL1, SKAP2, OLR1, CCNA1, FAM162A, DNAJC6, CYTIP, DSP,
ANKRD27, COL2A1, LITAF, WIF1, ABAT, PKM, NPC2, AHSP, EXOSC4, GPX1, PLK1, RORA, YWHAZ, ID4, RGS4, CRIP1, GDF3, DAB2, NGRN, AKT3, UQCRH, ELOVL1, ACAA2, MT1F, HILPDA,
CRIPT, EHD1, OAT, RAB29, MAP1LC3B, TMEM9B, TM9SF3, SCGB1D2, SCGB2A1, BFAR, CCL4, ENO1, FOXC1, FGB, PPIP5K2, NAB1, GUCY2C, MCTP1, RGS2, SMURF2, GPR88, SLCO4C1, IFRD1, EIF3H, ADD3,
GDI2, SLC26A3, GNLY, ATP8B1, BANF1, WDR41, STAT4, CEBPG, CCKBR, COPE, RBM47, CRISPLD2, TPK1, LYRM1, EPHB2, RIDA, PPME1, JPT2, SPTAN1, MARCKS, BST1, USH1C, CAST, CST7
